CRCGN012_HEPG2_24H:F14
Homo sapiens, Harmonizome dataset Carcinogenome Chemical Perturbation Carcinogenicity Signatures

adipamide 20.1 um perturbation at 24 h in HEPG2 (Carcinogenome)

Set type: small molecule perturbation
Association: gene-small molecule perturbation associations by differential expression of gene following small molecule perturbation
Measurement: gene expression by L1000 assay

Increased expression (32):
NUDT9, CHN1, SMIM40, SYNE2, PPARG, UBQLN2, DYNLT3, ATP11B, JADE2, PNKP, RPP38, EPHB2, LOC122526780, WDTC1, GPER1, KCNK1, SLC27A3, GSTZ1, PMM2, FZD7, ABHD4, CHAC1, MMAB, NOL3, CRTAP,
SRC, IKBKE, SLC9B2, DRAP1, LAMTOR3, NINL, ADH5

Decreased expression (36):
ST6GALNAC2, SLC35F2, CNDP2, HSD17B11, TRIB3, DNTTIP2, NUP85, ARID5B, DNAJA3, CCDC86, TARBP1, FBXL12, MRPS7, RPS5, CAB39, MRPL58, TGFB3, CRK, CCNB2, GDF15, TMEM94, SLC2A6, LSM5, ZMIZ1, CASKIN2,
SLC46A3, RBM15, LOC107986346, SCCPDH, CERS2, TLCD3A, CDC25B, KCTD2, AVL9, ITGB1BP1, UGDH
